# CPC006 TYKNU 6H-manumycin a-10.0

Organism: Homo sapiens
Source: Enrichr library LINCS L1000 Chem Pert
Set type: genes differentially expressed after treatment with a drug or compound
Resource: https://clue.io/

Up-regulated or higher (88):
AAK1, ADRA2A, ADRA2B, AGPAT5, AHSA1, AKAP13, APOE, ARHGAP33, ARHGAP35, ASMTL, ATP6V0A1, ATP6V0A2, ATP9B, BABAM2, BAP1, BCL6, C11orf71, C5, CALU, CASP1, CCDC59, CD44, CENPN, CEP85, CFAP68,
CFH, CLEC16A, COPZ2, CPA2, CUL4B, DDX3X, DDX4, DICER1, DNTTIP2, DYNC1LI1, EDA2R, EDEM3, EIF4B, EN1, EPS8, FOXF1, GOLGB1, GTF2E2, H3C8, HNF4G, HSP90B1, HSPH1, IFNAR1, IGHM, IL17RC,
ITGB1BP1, KLHL21, LDLRAP1, LSM14A, MELK, NOX4, NOX5, NPBWR2, NPEPL1, NPRL2, NREP, PHGDH, PKLR, PMP22, POLR1HASP, PRCP, PTK2B, PTPRF, PWP1, REEP4, REG1CP, RPA1, RREB1, SLC35A1, SOX11,
TRIM13, UTP14A, WNT7A, WSB2, ZNF586, ZNF839, ZNF84, ZNF93, ZNHIT1, ZNRF4, ZP2, ZPBP, ZRSR2

Down-regulated or lower (37):
AHR, ASCC3, ASCL1, ASS1, BTF3P11, CALCB, CALM1, CAPN1, CCL19, CEBPE, CPD, CTNND1, CYP2A7, DCAF6, DOCK6, EFNA4, F3, GATA3, GNG5, GTF2IRD1, HAT1, HBS1L, HTR3A, IL6ST, ITFG2,
LMX1B, NOS2, NSUN5, PLEKHM1, PPP1R15A, SCYL3, SEC22B, STAT5B, TCF7, TJP1, TLE1, ZNF821
